Organism: Homo sapiens
Source: BioGRID ORCS
Library: Human CRISPR Library v.1.1 (CRISPRn, knockout, Cas9)
Format: Pool, negative selection
Genes scored: 17995
Analysis: BAGEL
Hit criterion: Score.1 (Bayes Factor) > 0.0
Study: Behan FM (2019), PMID 30971826

Hits (1191):
WEE1, VPS25, VCP, USP39, UBL5, UBE2I, TICRR, THOC2, TBC1D3F, SS18L2, SRBD1, SPC25, SPC24, SNRPG, SNRPF, SNRPE, SNRPD3, SNRPD1, SNRPA1, SMU1, PRELID3B, SF3B5, SF3B3, SF3B6, SEH1L,
SEC61A1, RUVBL2, RRM1, RPSA, RPS8, RPS3, RPS28, RPS20, RPS19, RPS18, RPS15A, RPS15, RPS12, RPLP1, RPL8, RPL5, RPL37A, RPL34, RPL32, RPL31, RPL26, RPL23, RPL22, RPL21, RPL18A,
RPL17, RPL15, RPL13, RPAP1, RPA1, RGPD6, RAN, RAD51, PSMB6, PSMB3, PSMB2, PSMA6, PSMA3, PSMA2, PRPF38A, PRELID1, POLR2K, POLR2F, POLR2B, POLR2A, POLD1, PLK1, PHF5A, PHB2, PHB1,
ORC6, NPIPA5, SNU13, NAPA, NAA50, MED6, MAT2A, MAD2L1, LSM7, LCE1E, KIF23, KIF18A, IARS1, HSPE1, HSPA9, HMGCS1, H2BC9, H2BC7, H2BC3, GTF2E2, GTF2B, GSPT1, EIF3B, DTL, DNM2,
DHFR, DARS1, CSE1L, CNOT3, CDK4, CDK1, CDC27, CCT6A, CCT3, YJU2, BIRC5, BCL2L2-PABPN1, AURKB, ACTR10, ABCE1, ANAPC10, RPS16, FAM86B1, YRDC, PCNA, RPS7, XAB2, YARS1, TOP2A, CDC7,
ATP6V0C, WDR43, BUB3, RBX1, RPL19, RBMX, CPSF3, MAGOH, PUF60, PSMD6, RANGAP1, RPS21, RPS11, FAU, RPL11, LSM5, DYNLRB1, COPB1, CENPM, UBA52, SRSF3, LSM2, EIF1AX, SARS1, POLR2D,
MED20, ECD, WDR33, KIF11, EIF3A, AQR, MED30, HINFP, TCP1, SF3A3, PRPF31, KCMF1, RBM39, PSMB4, HNRNPL, RPS23, NUP93, SF1, PSMC4, RPL10A, ZCCHC9, RHOQ, PLK4, COPB2, GINS1,
USPL1, PSMD11, CCND1, HNRNPK, RPA3, POLR2E, PPIL4, RPL3, RHEB, CTDP1, NARS1, NCBP1, ESPL1, CRNKL1, DHDDS, ELL, EIF4A3, MED11, RPL30, NEDD1, POLR1F, RPS4X, EEF2, PSMB5, RRN3,
CARS1, RPL27A, GRPEL1, POLR2G, RPS5, SUPT16H, SUPT5H, RCC1, TIMM23, GTPBP4, TPX2, CCNA2, ERCC3, NPLOC4, INTS11, SKA1, NSA2, RPL36, CIAO3, TUBGCP3, DHX15, CDC23, MED4, SNRPD2, NUTF2,
POLR2C, ANAPC1, MCM7, SSU72, DYNC1I2, VPS28, EIF2B3, CHMP2A, PKMYT1, NKAP, CENPC, LUC7L3, SLU7, PLGLB2, EIF3F, PDPK1, DTYMK, TONSL, NUF2, UFD1, TUBGCP4, OGT, EIF1, ATP6V1A, TSG101,
NEDD8, EIF2B4, COPS6, SRSF7, KARS1, PDCD7, RBM14, U2AF1, COPS2, PSMD3, EIF2B2, PAFAH1B1, SMC6, CLP1, SMC5, SAE1, HEATR1, AFG3L2, FBXO5, RPL6, CKAP5, H2BC15, EIF4E, DDB1, YKT6,
GABPA, RPA2, NUP155, CDT1, ARL2, RPL13A, IGBP1, POLR2H, CDC16, SSX4, SAMM50, ERH, ATP2A2, SBDS, NOP2, MTBP, ESR1, PMPCA, CHAF1B, CCNK, DNTTIP2, TFIP11, UBR4, SRSF2, NSF,
NCAPH2, RPS13, RPL24, TTC1, PFDN6, RPL7A, RACK1, MED28, ATP6V0D1, HCFC1, CHAF1A, POLR3A, CDC45, PSMD12, BRD4, MFAP1, DUT, PRPF4, PSMA5, MCM2, PPP1R15B, LSM4, RPLP0, DDX56, SNRNP25,
ATP5F1A, DHX37, CCT8, URI1, PPP2CA, SMC4, ISCU, YPEL5, MAK16, SCAP, EPRS1, NUP133, WBP11, RBBP8, GINS4, TUBA1B, SPDL1, NOP58, WDHD1, PHAX, TNPO3, CWC22, EIF3D, SYMPK, TOPBP1,
PSMA7, MED18, COPZ1, NUP85, CTCF, CENPW, MED14, CDC123, EAPP, TERF1, SNRNP200, DONSON, NSL1, GNG11, CENPN, UBA6, LSM3, PRAMEF6, SEC13, SRSF1, H2AC14, PSMC6, HAUS1, CDK11A, RPL7,
PAM16, KIN, PSMC3, BYSL, KRTAP4-11, ZBTB11, MCM5, CPSF2, PSMD14, COPA, RPL18, TXNL4A, RPS9, RPL14, PIK3CA, EIF3I, CHERP, CCT7, BUD31, RPS6, UPF1, CDK9, EIF2S2, CHD4, PRMT1,
AHCTF1, YBX1, AKIRIN2, PPIL2, PRAMEF5, NAA15, NCAPG2, THOC5, MED31, USP5, ZNF141, NUS1, DNM1L, NRF1, NUP160, MT1E, EIF3CL, IPO13, NPAT, FARSB, WDR75, RPL23A, RRM2, MED22, TUT1,
CCT2, INTS9, WTAP, NAA38, PREB, INTS7, IK, RPS2, RBM17, MICOS10, SCFD1, PPAT, KAT8, RAC1, RPF2, NIP7, XRCC6, DHX8, RAD21, HMGCR, CENATAC, VARS1, NCAPG, BRF2, PABPN1,
UROD, NDUFB9, GPN1, POLD3, NUP88, POLR2L, TLK2, ABCB7, SF3A2, NIFK, HAUS7, TARS1, MFN2, GINS2, RPL4, STX4, EIF3G, UBTF, NRDE2, CHEK1, LONP1, SKP1, HAUS3, PPP1CB, H2BC4,
MCM6, PSMD2, MED21, SF3B4, DDX47, PSMD1, RSL24D1, DMAP1, POLR2I, SAP30BP, KNL1, RICTOR, ANKLE2, SNW1, PPP1R12A, LARS1, NAMPT, CDC6, ALYREF, RBM28, RPL12, NUP205, SIN3A, MRPS10, HNRNPC,
CDC20, EIF2S3, ATP6V1B2, TIMM13, TOMM20, SART3, THAP1, INTS6, NUDT21, PRIM1, U2SURP, DDX10, MRPL32, TRAPPC8, SRSF11, WDR70, UTP15, PRPF18, DBF4, SMC1A, HAUS4, EFTUD2, PNPT1, SMG1, GNL3,
TRNT1, PLRG1, FAM32A, MRPL34, ZC3H8, MED27, NDUFC2-KCTD14, RPL27, RIOK2, ELOC, LTO1, MIS12, ACTR2, MRPL48, PDRG1, WDR3, TUBG1, RPF1, CHMP6, RSL1D1, DEXI, CSTF3, PRPF8, SCD, PPIAL4G,
DYNC1H1, RRP7A, PSMC5, YAE1, POMP, PSMD13, H2BC11, KRTAP5-10, GTF2E1, NOP16, MDN1, PSMA4, PRC1, PPAN, STRAP, RPS14, BUB1B, VEZF1, ISY1, INTS2, UTP20, GGTLC2, POLR3B, CDC37, PSMA1,
RPL28, MEPCE, COPG1, DHX16, EIF2S1, CENPK, NOP56, SRSF10, NDC80, DDX18, GTF2H1, NOL12, H3C14, QARS1, AARS1, EIF2B5, POLA1, TBCB, GOLGA6A, TXNL4B, TRMT112, SDHC, LCE1F, TOMM22, ZNF207,
UXT, RTF2, WDR12, RPS25, GINS3, SF3B2, POLR3F, KPNB1, RPL38, MPHOSPH10, TTC27, LY75-CD302, TIMM44, SKA3, DHFR2, DNAJA3, SNF8, TUBA1C, RPS27A, BUB1, BIRC6, NOM1, MED17, POLD2, KRTAP5-11,
POLE2, KRTAP5-6, ZWINT, SNAPC1, ATP6V1D, TRAPPC3, UTP25, SUGP1, RASA4, SUPT6H, RNPS1, XRN2, NGDN, FECH, DDX54, SNRNP27, ANAPC4, ALG10, FARSA, TOMM7, UTP11, IMP3, CAPZB, SF3A1, ORC5,
FBL, MRPL47, UBE2M, CDCA8, SNRNP70, BRPF1, NUDC, PPP1R10, BUD23, ATP5MG, RRP9, ING3, H2AC17, RPL36A, GNL2, INTS12, PISD, MRPL43, ATP5F1D, GTF2F2, RNGTT, DIMT1, DNAJC17, MAD2L2, ITGB5,
ORC1, INCENP, PSMB7, DAP3, PPP1R8, TRAPPC2, WDR25, RBMX2, HTATSF1, EXOSC9, POLA2, ATP6V1E1, RABGGTB, ESS2, TSR2, GPN2, DHX9, SRRT, TOMM40, CSDE1, TUBGCP2, KAT6A, ARIH1, HIRA, CDC5L,
GBF1, CENPE, MMS22L, CHCHD4, FCGR1A, EFL1, DDX3X, AAMP, YEATS4, RNF113A, SRP19, RINT1, CCNH, PES1, TCEAL7, TUBGCP6, SDAD1, ARF4, LTV1, FTSJ3, PRPF19, NUBP1, MED29, TOP1, CDC73,
RPL35, RPS10, PCBP2, CDC42, INTS8, PFDN2, USP37, BRF1, RPS24, STX18, TRIAP1, ARCN1, CLSPN, DDX20, H3C13, AKR1B15, RAD51C, TAFAZZIN, PSMB1, ARPP19, PSMD4, TBL3, MLST8, PMF1, ZNF37A,
PWP2, SACM1L, SNAPC2, VIRMA, NOL6, RPAP2, WARS1, MYBBP1A, BTBD7, RBM22, CEP192, HAUS5, HSPA8, INTS3, CLNS1A, DDX42, CDC25B, S100G, GHITM, UBA2, SGO1, NHP2, RNF4, NUP214, UQCRH,
ATAD1, ZBTB35, SNRPB, HPR, MTPAP, BRIX1, ZNG1A, TINF2, RPAIN, MRPS11, NSMCE4A, IPO7, SSRP1, DCTN2, INTS4, RFC3, MRPL27, ATP5F1B, TIMELESS, IFITM3, MTREX, LAS1L, DPY30, BCCIP, AURKA,
SAP18, GUK1, YTHDC1, BANF1, POM121C, TSR1, SKA2, SRRM1, RARS1, SPRTN, IMP4, EIF4A1, NKTR, MRPS6, ANAPC2, EIF5AL1, MCM4, CSNK2B, SNRPB2, TAF1, CENPI, OPA1, DKC1, BORA, NCBP2,
SMC2, MARS1, NFS1, SNAPC3, PFDN1, RNF103-CHMP3, MRPS33, GARS1, 729574, CRCT1, MYC, TFRC, CFHR3, ZNG1C, MED10, ARL3, PSMC1, LCE1A, NUP50, FCF1, MRPL11, CHCHD3, MEAF6, LIMS3, MASTL,
RAMAC, RWDD4, ETF1, TCERG1, ISCA1, ARGLU1, ARMC7, POLR1B, NVL, CNOT7, NMD3, FXN, STYX, RPL7L1, SSX1, CENPA, FOXA1, BMS1, COPS8, MRTO4, BOP1, RACGAP1, MTOR, MRPS5, MRPS31,
ZNF407, CENPL, UTP4, ICE1, EIF5, MCM3AP, SYF2, EIF5B, GIGYF2, WFDC11, RRP15, ZNF285, NAE1, NOP53, LSM6, PNN, ISG20L2, RUVBL1, AP1S2, SAP130, AGR3, PCDH11X, EEF1A1, NOB1, RANBP2,
ZRSR2, NSMCE3, ACTR3, PGAM4, SPOUT1, RFC5, TUBGCP5, PAF1, RBBP6, GML, NDUFB3, BCAS2, UBA1, WNK1, DDX41, RMP64, SRP68, UBE2H, SPCS3, NCAPD3, MRPS18A, GATA3, NRBF2, TFEC, NFYC,
GTF2A1, DR1, PABPC1, MRPS21, ALDOA, USP17L5, RRS1, STAG1, U2AF2, POLRMT, ZNF790, UBB, STXBP3, MRPS14, MCM3, SDE2, EIF3C, CDK12, NDUFA9, MRPL37, GNL3L, RBBP4, UTP23, MRPL35, EXOSC3,
SENP6, PPP1R7, ALG11, PAK1IP1, RPTOR, PHF20, RFC4, PPWD1, RPL35A, MIS18BP1, SMG5, TM2D3, NOL7, MRPL41, MTIF2, DNAJA1, C1D, TIMM9, CCT5, LYRM4, COX7C, TUFM, UBA3, LRPPRC, METTL15,
STK3, OGDH, YME1L1, NUP58, RCL1, ZNF574, ACO2, NSMCE2, WDR5, H2BC5, POTEM, RPE, KANSL2, MRPL38, KRR1, SFPQ, BMI1, WDR36, NT5DC1, KRTAP9-4, NLE1, METAP2, PAGE5, NELFE, MRPL24,
POLR1A, CDK7, CYCS, TAF6, HAUS6, TARS2, COX17, MED26, DDX59, PPP1R2, ACLY, SUMO2, MARS2, RBMXL1, METTL14, XRCC5, SNRNP40, LIN52, GTF2A2, SRP54, SLBP, RBM48, GMPS, KRTAP4-2, ABT1,
LDHA, RPP14, NFIA, PPP1CA, MED9, RNPC3, ATP6V0B, SNUPN, SNAPC4, PA2G4, CENPT, TBCD, RBBP5, HNRNPU, YWHAE, TMEM150C, SUPV3L1, DCTN3, HBS1L, NOL10, HUWE1, WDR46, FOXM1, HIBCH, STN1,
MRPL1, DNMT1, HGF, FSAF1, EGR2, ATP5PB, ZNF91, USP36, ANAPC5, PRR13, BAK1, HEPN1, DCTN6, PRPF38B, AKT1, APC, IFNA21, CDC40, NASP, CEP350, NDUFV2, H2BC13, IARS2, MRPL4, HARS1,
ARPC4, PMPCB, RPLP2, WBP1, PRP4K, ZCRB1, CHMP3, GOSR2, FAR2, RFC1, USP18, PGD, NUP153, LIN54, ARPC3, DHX36, AMD1, CSNK2A1, NUP43, NGRN, MRPS2, AGAP6, ZNF486, SPDYE1, LCE2D,
KRTAP4-7, BET1, UGT1A9, WDR82, ZMAT5, GPKOW, CCDC152, TRIM49D1, POLR3G, TPT1, MRPL17, PTTG1, ANAPC11, NOP10, VPS35, MRPS30, CACTIN, ENY2, RAE1, CABIN1, MRPS25, DCTN5, CTC1, TTC19, NAT10,
ATP6V1H, PRPF6, NCKAP1, COX6C, XAGE3, SLC31A1, KDM2A, SRCAP, NDUFA11, UPF2, XRCC4, MRPS35, TMA7, GYPE, ZNHIT2, OTOP1, TOP3A, COX20, H3-4, DYNLL1, DDX46, CBX3, RTF1, GTF2F1, POLR1C,
KIAA1143, ROMO1, ELP3, ELAC2, RRP12, ATXN7L3, DHX38, KMT5B, NAA10, NOC2L, MRPL50, LETM1, POLE, ZNF730, MRPL36, GRHL2, RPP38, HJURP, ATP6V1G1, WDR77, XRCC3, MCUB, INTS1, TAS2R46, PAICS,
PYROXD1, PMF1-BGLAP, ZRANB2, TIPIN, SLC25A38, RUMY4, PRPF40A, SNRNP35, YAP1, DSCR4, XPO1, C12orf75, DAD1, THAP12, NCAPH, MRPS18C

Screen: Cell-essential genes in T-47D
Genes with a Scaled Bayesian Factor (BF) greater than 0 were identified as fitness genes (hits) for this cell line in this CRISPR screen. The modified BAGEL analysis computed gene-level BFs by the sgRNAs by averaging them instead of summing them. A 5% FDR threshold was used.
Cells: T-47D (Breast Cancer Cell Line)
Setup: Timecourse, 14 Days
Phenotype: cell proliferation
